Organism: Homo sapiens
Source: Harmonizome dataset NIBR DRUG-seq U2OS MoA Box Gene Expression Profiles
Set type: drug perturbation
Association: gene-drug perturbation associations by differential expression of gene following drug perturbation
Measurement: gene expression by RNA-seq

Increased expression (26):
VIM, LSM7, CDC20, MYL6, VAPA, UQCRQ, LGALS3BP, PSMB5, INSL4, NNMT, PGP, URGCP-MRPS24, RPL18, NDUFS4, MRPL24, RPL28, SKP1, FKBP1A, ROMO1, COX7C, RPS28, SELENOW, TRAP1, RPL18A, MYL12B,
EIF3K

Decreased expression (12):
LAYN, SMG1, PGM1, ADD1, GPC6, MOCS3, SLC15A4, WNT6, URB1, SERPINE1, FUBP1, CAPZA1

Gene set: AD-42-US78_0.01uM
Dose=0.01uM, Isoproterenol, beta-Adrenoceptor Agonists targeting ADRB1, ADRB2, ADRB3 (Novartis, 3779)
Link: https://pubchem.ncbi.nlm.nih.gov/compound/3779
